Organism: Homo sapiens
Source: Harmonizome dataset Tahoe Therapeutics Tahoe 100M Perturbation Atlas
Set type: drug perturbation
Association: gene-drug perturbation associations by differential expression of gene following drug perturbation
Measurement: gene expression by RNA-seq

Increased expression (100):
NKD1, PDE10A, IGF2, AKAP12, PNISR, DNAJC5, HSP90AB1, GPHN, RAD51B, KRT17, SIPA1L3, RPL26, GBE1, EIF3A, HSP90AA1, EZR, KCNMA1, ZEB1, UACA, NRIP1, RBM25, HOOK2, HMGA2, PPFIBP1, MYH9,
GMDS, DTNA, KDM3A, MLLT10, RBM15, CAMKMT, IRS2, ENO1, RPL4, RPS3, PUM1, DCBLD2, JMJD1C, ANKRD17, LAMC2, DSCAM, P4HA1, PSME4, EGLN1, EEF2, RPS27A, PFKFB3, BNIP3L, NFE2L2, ROBO2,
MYCBP2, WSB1, UPF2, EIF1, SLC6A6, CNOT2, JARID2, ANKRD11, RPS17, PRRC2C, RBM39, ASAP2, CEACAM5, CERS6, FMNL2, NPAS2, ZFHX3, IGF2BP2, SPTBN1, STC1, RPL31, KIF5B, QKI, USP36, ROCK1,
IL1RAPL1, STT3B, ROCK2, PDPK1, VOPP1, UBE2D1, RPL12, ITCH, TM9SF3, PRKCE, HLA-A, TAS2R14, SYNCRIP, CDK6, RPL37A, RPS24, CDH13, GOLGA4, GPATCH8, FHIT, POU2F1, HSPA8, LMO7, INHBA, CCSER1

Decreased expression (100):
- GAPDH (glyceraldehyde-3-phosphate dehydrogenase)
- MYO1E (myosin IE)
- GRB10 (growth factor receptor bound protein 10)
- MUC16 (mucin 16, cell surface associated)
- FTL (ferritin light chain)
- AHNAK (AHNAK nucleoprotein)
- IFIT2 (interferon induced protein with tetratricopeptide repeats 2)
- MAST4 (microtubule associated serine/threonine kinase family member 4)
- GPRC5A (G protein-coupled receptor class C group 5 member A)
- VIM (vimentin)
- KMT2C (lysine methyltransferase 2C)
- BACE2 (beta-secretase 2)
- ZC3HAV1 (zinc finger CCCH-type containing, antiviral 1)
- ATP2C2 (ATPase secretory pathway Ca2+ transporting 2)
- ITGA2 (integrin subunit alpha 2)
- BAIAP2L1 (BAR/IMD domain containing adaptor protein 2 like 1)
- RAB1A (RAB1A, member RAS oncogene family)
- HSP90B1 (heat shock protein 90 beta family member 1)
- ATOSA (atos homolog A)
- MAP4K4 (mitogen-activated protein kinase kinase kinase kinase 4)
- PTPRM (protein tyrosine phosphatase receptor type M)
- CYP1B1 (cytochrome P450 family 1 subfamily B member 1)
- ANXA2 (annexin A2)
- SRPK2 (SRSF protein kinase 2)
- NCOA3 (nuclear receptor coactivator 3)
- SAMD4A (sterile alpha motif domain containing 4A)
- MXD1 (MAX dimerization protein 1)
- NBEAL1 (neurobeachin like 1)
- ASPH (aspartate beta-hydroxylase)
- EXT1 (exostosin glycosyltransferase 1)
- TMOD3 (tropomodulin 3)
- PELI1 (pellino E3 ubiquitin protein ligase 1)
- INPP4B (inositol polyphosphate-4-phosphatase type II B)
- CTNNA1 (catenin alpha 1)
- YWHAZ (tyrosine 3-monooxygenase/tryptophan 5-monooxygenase activation protein zeta)
- P4HB (prolyl 4-hydroxylase subunit beta)
- ACTG1 (actin gamma 1)
- S100A10 (S100 calcium binding protein A10)
- SYNE2 (spectrin repeat containing nuclear envelope protein 2)
- UBE2H (ubiquitin conjugating enzyme E2 H)
- NDRG1 (N-myc downstream regulated 1)
- MDM2 (MDM2 proto-oncogene)
- ANXA1 (annexin A1)
- LDHA (lactate dehydrogenase A)
- CATSPERB (catsper channel auxiliary subunit beta)
- PLAUR (plasminogen activator, urokinase receptor)
- IFIT3 (interferon induced protein with tetratricopeptide repeats 3)
- LGALS3 (galectin 3)
- SERPINB1 (serpin family B member 1)
- PDIA3 (protein disulfide isomerase family A member 3)
- ASAP1 (ArfGAP with SH3 domain, ankyrin repeat and PH domain 1)
- NAMPT (nicotinamide phosphoribosyltransferase)
- SOD2 (superoxide dismutase 2)
- BTG1 (BTG anti-proliferation factor 1)
- ERRFI1 (ERBB receptor feedback inhibitor 1)
- USP9X (ubiquitin specific peptidase 9 X-linked)
- NHSL1 (NHS like 1)
- RPLP0 (ribosomal protein lateral stalk subunit P0)
- LIMCH1 (LIM and calponin homology domains 1)
- BAZ2A (bromodomain adjacent to zinc finger domain 2A)
- TUFT1 (tuftelin 1)
- TAOK3 (TAO kinase 3)
- BRIP1 (BRCA1 interacting DNA helicase 1)
- PDE4D (phosphodiesterase 4D)
- ABCG1 (ATP binding cassette subfamily G member 1)
- IFIH1 (interferon induced with helicase C domain 1)
- FNDC3A (fibronectin type III domain containing 3A)
- MYO5B (myosin VB)
- WASL (WASP like actin nucleation promoting factor)
- RBM47 (RNA binding motif protein 47)
- NEK7 (NIMA related kinase 7)
- BPTF (bromodomain PHD finger transcription factor)
- F3 (coagulation factor III, tissue factor)
- HOMER1 (homer scaffold protein 1)
- MGAT5 (alpha-1,6-mannosylglycoprotein 6-beta-N-acetylglucosaminyltransferase)
- DDX60 (DExD/H-box helicase 60)
- GCC2 (GRIP and coiled-coil domain containing 2)
- CMIP (c-Maf inducing protein)
- ADAM10 (ADAM metallopeptidase domain 10)
- BZW1 (basic leucine zipper and W2 domains 1)
- COL6A3 (collagen type VI alpha 3 chain)
- MATR3 (matrin 3)
- ZNF609 (zinc finger protein 609)
- TMEM123 (transmembrane protein 123)
- OASL (2'-5'-oligoadenylate synthetase like)
- HILPDA (hypoxia inducible lipid droplet associated)
- PARD3 (par-3 family cell polarity regulator)
- INTS6 (integrator complex subunit 6)
- MBOAT2 (membrane bound glycerophospholipid O-acyltransferase 2)
- SFTPA2 (surfactant protein A2)
- OXR1 (oxidation resistance 1)
- SPAG9 (sperm associated antigen 9)
- PRKCSH (PRKCSH beta subunit of glucosidase II)
- ASH1L (ASH1 like histone lysine methyltransferase)
- CEMIP (cell migration inducing hyaluronidase 1)
- WASF2 (WASP family member 2)
- ADGRB3 (adhesion G protein-coupled receptor B3)
- BAZ2B (bromodomain adjacent to zinc finger domain 2B)
- UBAP1 (ubiquitin associated protein 1)
- RAB8B (RAB8B, member RAS oncogene family)

Set: Sulfisoxazole_NCI-H2122
Sulfisoxazole perturbation in NCI-H2122 cell line (Tahoe Therapeutics)
